# CHST2

Organism: Homo sapiens
Source: Harmonizome dataset CM4AI KOLF21J CRISPRi Gene Perturbation Atlas
Set type: gene perturbation
Association: gene-gene perturbation associations by differential expression of gene A following perturbation of gene B
Measurement: gene expression by RNA-seq

carbohydrate (N-acetylglucosamine-6-O) sulfotransferase 2. This locus encodes a sulfotransferase protein. The encoded enzyme catalyzes the sulfation of a nonreducing N-acetylglucosamine residue, and may play a role in biosynthesis of 6-sulfosialyl Lewis X antigen. [provided by RefSeq, Aug 2011] (NCBI Entrez Gene Database, 9435)

Increased expression (244):
KHDC1L OXER1 NLRP9 C5orf46 GHRH ANKRD30B GPT TCF23 MYOC EPHB3 KIAA1755 RXRG ABCA4 RTP3 CRYAA MIP TMCO5A CRYGA CEACAM20 GPR17 GATA3 CCDC42 PATE2 NPIPB8 GLT6D1
LAMP3 GDF7 BIN2 TMPRSS13 SPNS3 RGS21 GREM1 OR52B6 SBK1 HOXD10 CELA2A GSC MUC22 OR5V1 DLL4 CFHR2 FOLR2 GOT1L1 ESX1 CHRNG CORT TRH SIGLECL1 GJB5 OSR2
CTRC IZUMO3 IL22RA1 PCDHB1 CELA3B MAGEA2 PGAM4 PRICKLE4 MT1HL1 DRGX LRTM3 UROC1 IL31RA ARPP21 PRB2 EDDM3A DTHD1 ACOT1 BSX ZNF436 ARHGDIB COL19A1 TRIM77 GPR26 PBOV1
TLX2 BTC HLA-DQA2 B4GALNT4 CBLIF GASK1B TMEM271 SLC4A1 LY96 BSPH1 KCNV1 C8B C3AR1 GMCL2 KLK3 SST CCN3 H2BC1 IL1B MS4A2 SYNGR4 OTOP2 CA5A COXFA4L2 PHOX2A
CFB CIMIP4 GOLGA8N ZNF831 LY6S CFAP97D2 EZHIP MEIOSIN H2BW2 FOXF2 ELOA2 CCDC190 DNAAF8 HAND2 NOBOX SELP TRIM50 LY6K PLCZ1 SMLR1 SLC2A5 ARHGAP20 NACA2 LRCOL1 APOBEC3H
EDN2 ADRB1 HSPB9 FOXC2 TTR OR52E5 CEACAM16 BARHL2 FOSB PRSS54 STMN4 LCNL1 SERINC4 PKDREJ WFDC1 CAMK2A SLC7A9 C2orf66 SCML4 CTAGE4 SPINK9 TNR UBQLNL MYH7 ADGRG7
HUS1B CEBPE SH2D6 ACAN MAP3K19 SUSD2 LYNX1 DNAJB9 ARMC6 TMED3 ITGAL GJB3 SNRNP27 LMX1A GPC2 TYW1 SIM1 KRT18 PCF11 G6PD RGL2 HP1BP3 SV2B TGIF2 CCNB2
TIMM10 WDR18 CRABP1 PCGF6 UQCC3 ARL6IP1 ZNF614 METTL25B SMAD7 UPB1 ART4 LDHB TMOD4 GPAT4 COG5 TERB1 NIPSNAP2 PDK2 PPIE PACS2 IGFBP7 ADGRL2 HDGFL2 DIO1 IGFBP2
TXLNA EDARADD RPS19BP1 CLPB DPYD P2RY13 DNAJC21 EEF1E1 STX11 ARL2BP SYT3 PABIR1 TSC1 DGKB EXOSC6 KIF18A WBP2 ASTL CXCL5 ARCN1 NUMBL TRMT112 MIGA1 EDNRB ANGPTL4
ADCK5 REX1BD RUBCNL TMEM94 GFM1 AKR1A1 MRPL49 TXNDC17 PHKA2 MLPH RPL11 FBXL3 ADAMTS7 SLC27A5 VPS37B TDRD3 TEKT3 RNF43 CUEDC2

Decreased expression (118):
- PODN (podocan)
- CDHR5 (cadherin related family member 5)
- MYBPHL (myosin binding protein H like)
- IGFL3 (IGF like family member 3)
- CCDC154 (coiled-coil domain containing 154)
- GABRD (gamma-aminobutyric acid type A receptor subunit delta)
- MT1A (metallothionein 1A)
- PTGER4 (prostaglandin E receptor 4)
- CYP2C19 (cytochrome P450 family 2 subfamily C member 19)
- WFDC10A (WAP four-disulfide core domain 10A)
- CHRNA10 (cholinergic receptor nicotinic alpha 10 subunit)
- SYTL4 (synaptotagmin like 4)
- CLCNKB (chloride voltage-gated channel Kb)
- GPRC5A (G protein-coupled receptor class C group 5 member A)
- TAS2R19 (taste 2 receptor member 19)
- REM2 (RRAD and GEM like GTPase 2)
- RNF39 (ring finger protein 39)
- HBA1 (hemoglobin subunit alpha 1)
- NTRK2 (neurotrophic receptor tyrosine kinase 2)
- LYPD5 (LY6/PLAUR domain containing 5)
- DERPC (DERPC proline and glycine rich nuclear protein)
- DDC (dopa decarboxylase)
- AGAP2 (ArfGAP with GTPase domain, ankyrin repeat and PH domain 2)
- BDKRB2 (bradykinin receptor B2)
- ARL13A (ARF like GTPase 13A)
- NSG2 (neuronal vesicle trafficking associated 2)
- CKM (creatine kinase, M-type)
- GLYATL1B (glycine-N-acyltransferase like 1B)
- COX6A2 (cytochrome c oxidase subunit 6A2)
- XKR3 (XK related 3)
- PAG1 (phosphoprotein membrane anchor with glycosphingolipid microdomains 1)
- KCNE2 (potassium voltage-gated channel subfamily E regulatory subunit 2)
- CNR2 (cannabinoid receptor 2)
- SEL1L2 (SEL1L2 adaptor subunit of SYVN1 ubiquitin ligase)
- ASMT (acetylserotonin O-methyltransferase)
- MRPS18C (mitochondrial ribosomal protein S18C)
- CCDC62 (coiled-coil domain containing 62)
- DIS3L2 (DIS3 like 3'-5' exoribonuclease 2)
- DCUN1D1 (defective in cullin neddylation 1 domain containing 1)
- RPRD1A (regulation of nuclear pre-mRNA domain containing 1A)
- EPM2A (EPM2A glucan phosphatase, laforin)
- HPDL (4-hydroxyphenylpyruvate dioxygenase like)
- WDR72 (WD repeat domain 72)
- SPIDR (scaffold protein involved in DNA repair)
- PRRT1 (proline rich transmembrane protein 1)
- AKAP14 (A-kinase anchoring protein 14)
- IL18 (interleukin 18)
- ALOX12B (arachidonate 12-lipoxygenase, 12R type)
- NKTR (natural killer cell triggering receptor)
- FBXL2 (F-box and leucine rich repeat protein 2)
- ASNSD1 (asparagine synthetase domain containing 1)
- RNPEPL1 (arginyl aminopeptidase like 1)
- HSPB6 (heat shock protein family B (small) member 6)
- PIGZ (phosphatidylinositol glycan anchor biosynthesis class Z (Gwada blood group))
- AGA-DT (AGA divergent transcript)
- YIPF5 (Yip1 domain family member 5)
- IFIT2 (interferon induced protein with tetratricopeptide repeats 2)
- PSD4 (pleckstrin and Sec7 domain containing 4)
- ATP8B1 (ATPase phospholipid transporting 8B1)
- IL7 (interleukin 7)
- EFR3A (EFR3 homolog A)
- TPM1 (tropomyosin 1)
- ARHGAP10 (Rho GTPase activating protein 10)
- E2F1 (E2F transcription factor 1)
- MELTF (melanotransferrin)
- PREPL (prolyl endopeptidase like)
- GNB3 (G protein subunit beta 3)
- GTF2H2 (general transcription factor IIH subunit 2)
- FAAP20 (FA core complex associated protein 20)
- CCDC34 (coiled-coil domain containing 34)
- CD7 (CD7 molecule)
- DCUN1D4 (defective in cullin neddylation 1 domain containing 4)
- EXT1 (exostosin glycosyltransferase 1)
- GCFC2 (GC-rich sequence DNA-binding factor 2)
- ARID3B (AT-rich interaction domain 3B)
- KIF6 (kinesin family member 6)
- NTNG1 (netrin G1)
- APOH (apolipoprotein H)
- DDX47 (DEAD-box helicase 47)
- RFX1 (regulatory factor X1)
- DCDC2B (doublecortin domain containing 2B)
- LEP (leptin)
- ARID5B (AT-rich interaction domain 5B)
- NIT2 (nitrilase family member 2)
- ZNF329 (zinc finger protein 329)
- OTUD5 (OTU deubiquitinase 5)
- DDX27 (DEAD-box helicase 27)
- C7orf25 (chromosome 7 open reading frame 25)
- H2BC5 (H2B clustered histone 5)
- GDPD4 (glycerophosphodiester phosphodiesterase domain containing 4)
- DDTL (D-dopachrome tautomerase like)
- SNURF (SNRPN upstream open reading frame)
- PRPF4 (pre-mRNA splicing tri-snRNP complex factor PRPF4)
- KMT5C (lysine methyltransferase 5C)
- NOP58 (NOP58 ribonucleoprotein)
- EFNA5 (ephrin A5)
- ZNF577 (zinc finger protein 577)
- ACACB (acetyl-CoA carboxylase beta)
- ZNF239 (zinc finger protein 239)
- LRRC36 (leucine rich repeat containing 36)
- CHODL (chondrolectin)
- AACS (acetoacetyl-CoA synthetase)
- CTSB (cathepsin B)
- DDX6 (DEAD-box helicase 6)
- ZNF248 (zinc finger protein 248)
- DCC (DCC netrin 1 receptor)
- IGSF5 (immunoglobulin superfamily member 5)
- MARCHF1 (membrane associated ring-CH-type finger 1)
- CREBZF (CREB/ATF bZIP transcription factor)
- MYOZ3 (myozenin 3)
- SSBP2 (single stranded DNA binding protein 2)
- CD1D (CD1d molecule)
- NUDT4 (nudix hydrolase 4)
- CTPS2 (CTP synthase 2)
- TPPP (tubulin polymerization promoting protein)
- NEK10 (NIMA related kinase 10)
- HYCC1 (hyccin PI4KA lipid kinase complex subunit 1)
- TPST2 (tyrosylprotein sulfotransferase 2)
